NR0B2 knockdown 96h HT29
Homo sapiens, Enrichr library L1000 Kinase and GPCR Perturbations

Set type: genes differentially expressed after knockdown, knockout, mutation or overexpression of the named gene
Resource: https://clue.io/

Up-regulated or higher (300):
ACAD10, ACAP2, ACSL6, ACTA2, ADAT1, ADI1, AFF2, ALOX5, AMN, ANAPC2, ANKRD6, AP4E1, APBA3, AQR, ARMCX4, ASCL2, ASMTL-AS1, ASPHD1, ATXN3, B9D1, BCO1, BIRC7, BLVRB, BTBD8, BTNL3,
CATSPERB, CBLB, CCNA1, CCS, CCT8, CD3E, CD40LG, CDK19, CDK5RAP2, CEACAM4, CEBPG, CEMP1, CHAT, CHMP2A, CLCN7, CLDN14, CMKLR2, CNTNAP3B, COG5, COL19A1, COQ4, COQ8B, CPLX2, CPM, CRADD,
CRYZL1, CSRNP3, DAD1, DBF4B, DBH, DBT, DENND4C, DLX4, DNAJC4, DNASE2B, DNPH1, DPY19L1P1, DTX2, EDEM2, EFR3B, EHBP1L1, ELOC, EPM2A, EPN2, EPS8L3, ERC1, ERCC4, ESRRA, EXOSC5, EXTL2,
F2, FADS2, FAM13A, FBXL6, FCGR1A, FGF12, FGF8, FOXO4, FRAS1, GABRA3, GABRG3, GAL3ST1, GALT, GCN1, GEMIN8, GFER, GLP1R, GLT8D2, GNA15, GPBP1L1, GPR37L1, GSDMB, GSTM1, GSTM2, H2BC14,
HAND2-AS1, HECW1, HEXA-AS1, HLA-E, HMBS, HNRNPUL1, HP1BP3, HPS1, HUNK, IFI35, IGLV6-57, IGSF9B, IL18R1, IL21, INTS3, KCND1, KCNJ13, KCNMA1, KCNMB1, KIFC3, KLF7, KLF8, KLHL36, KLK15, LAPTM4A,
LARGE1, LENEP, LGALS9, LGSN, LINC02249, LOC100130741, LOC257152, LOC339290, LOC440792, LRIT1, LRP6, LTC4S, MADCAM1, MAOA, MAP3K13, MAPKAPK5-AS1, MAS1, MCM3AP, MEF2C, MEGF6, MID1IP1, MIR600HG, MKLN1, MLNR, MMP12,
MNDA, MOGAT2, MPC2, MRAS, MRPL58, MTMR3, MTNR1A, MTSS2, MYH13, MYH7B, N4BP1, NABP2, NBR2, NCKAP1, NIPAL2, NKX3-2, NLGN4Y, NOX3, NPY6RP, NRTN, NUDT2, NUP133, OPRK1, OR12D2, OR7A5,
OR7E47P, P2RX2, PAK5, PCDHGA11, PDCD6, PDZRN4, PGAP1, PHC3, PHIP, PKD2L2, PLA2G2E, PLA2G2F, PLA2G5, POLR2J4, POU2F1, POU3F3, PPFIA3, PPFIBP2, PPP2R3B, PRCP, PRDM13, PRG4, PRKAR1B, PRPS1L1, PSG6,
PSMB1, PSPN, PTGER3, PTPRN, PTRH2, PYCR3, R3HDM4, RAB3A, RAB3IL1, RARB, RASGRF1, RBFOX2, RCVRN, REG1CP, RFX1, RGS12, RIOK3, RIPK1, ROCK1, RPA2, RPAP1, RPL13, RREB1, SCUBE3, SEC14L4,
SEMA4F, SEMA4G, SGSM3, SIAH1, SIRT5, SLC12A9, SLC18A3, SLC1A4, SLC23A2, SLC26A2, SLC5A4, SLC5A7, SMAP1, SNCA, SNRNP200, SPACA1, SPAG11B, SPP1, SPTBN5, ST6GALNAC2, STXBP5L, SYN3, TAAR3P, TAB1, TAF9B,
TBC1D22A, TBX10, TCEAL2, TCF12, TEDC2, TET3, TIMM17A, TMBIM1, TMEM223, TMEM35A, TNIP3, TNS1, TONSL, TRAPPC2, TRIM5, TRIP11, TRMT2B, TSPAN15, TTC21B, UBE3B, UEVLD, ULBP1, USP2, USP34, UST,
VAC14, VILL, VN1R1, VPS33A, VPS41, VPS45, VWA1, VWA5A, WDR25, WDR77, WHR1, WSCD2, YIF1B, YIPF6, ZBED8, ZNF117, ZNF205-AS1, ZNF282, ZNF33B, ZNF343, ZNF37BP, ZNF426, ZNF460, ZNF576, ZNF652

Down-regulated or lower (300):
ACACB, ACAT1, ACKR5, ACSM3, ACTR8, ADAM20, ADAM5, ADAM8, ADIPOR2, AFF1, AFTPH, AGO1, AGTPBP1, AKAP4, ANAPC10, APOBEC3B, ARFIP2, ARGLU1, ARMC8, ASB6, ASIP, ATAD2B, ATG10, AURKA, BCL7B,
BMS1, BORCS8, CAMKK2, CCDC93, CCHCR1, CDC25B, CDK5R2, CDKN2A, CDKN2A-AS1, CEMIP2, CFAP74, CGGBP1, CHMP4A, CHRNE, CIT, CKAP2, CLN6, CLUHP3, CNN2, COPZ1, CRBN, CT62, CTAGE9, CUTA, CYP19A1,
CYP4A11, DDX19A, DDX31, DHDDS, DNAJB1, DNAJC8, DPF3, DPYD, DRAP1, DRC4, DRD2, DTNB, DUX4L8, E2F1, ECPAS, EHMT2, EIF2B4, ENOPH1, ENOX2, ENPP4, EPHA1, ERG, FAM120C, FAM53B, FOSL1,
FRS3, FSCN3, GARNL3, GATB, GDF2, GGA1, GNA11, GNAQ, GNAS, GPC4, GPN1, GPR107, GPR6, GPX5, GRK4, GSAP, GSTCD, GSTK1, GUCA1B, H2AX, HBS1L, HCFC1, HCFC2, HDAC11, HDAC7,
HERC3, HIP1R, HLA-DMB, HLA-DOA, HSBP1, HSF2, HUS1, HYMAI, IARS2, ICA1, IDS, IFNA10, IFNA2, IFNA6, IKBKE, IMPA2, IMPDH1, INPP5E, INSL3, INTS15, JMJD7, KCNA3, KCNIP2, KIF25, KIFC1,
KLHDC4, KMT2A, KRR1, KRT35, KRT37, LAS1L, LDHAL6B, LDHC, LINC00342, LINC01711, LLGL1, LMNB1, LMX1B, LOC100131510, LOC100507009, LPAL2, LPIN1, LSR, MBOAT7, MCRS1, MIF, MLXIPL, MPL, MRM1, MRPL3,
MRPS16, MTMR1, MTO1, MYL7, MYO6, MYT1L, NBPF10, NCBP3, NCOA6, NDUFC2, NFKB2, NME7, NOL10, NOL6, NOS1, NPC2, NPHP4, NRF1, NSDHL, NTSR1, NUDT9, ODAD2, OR52A1, PATZ1, PBX2,
PCDHB13, PCNT, PHF7, PIH1D1, PIWIL2, PLEKHM2, PLOD3, PLXNB1, PNP, POLD3, POLG, POLR1G, POLR2C, POM121L9P, POPDC2, POU6F1, PPP1R7, PPP2R1B, PPP2R5A, PRDM16, PRDX3, PRKACB, PRKAG2, PRPF38B, PRSS22,
PTP4A2, PTPA, RAB1B, RAB6A, RAC1, RBBP6, RBMS1, RC3H2, RCN1, RDH16, RFPL3S, RHOD, RMI1, RNF8, RPAIN, RPL19, RPL34, RPL9, RPN1, RPS10, RPS15A, RPS21, RRS1, RSU1, S100PBP,
SAE1, SAV1, SCAND2P, SCML2, SDHB, SDK2, SEC24D, SEMA3B, SEMA6B, SENP5, SERPINE1, SGTA, SH2D3C, SHPK, SLC35B1, SLC35F2, SLC39A6, SLC66A3, SMARCD1, SMC5, SNTG2, SOCS7, SPN, SSBP1, SUCLG1,
TARDBP, TBC1D19, TBK1, TCL6, TDRD1, TEX10, TFEB, TGFBRAP1, TIMM8A, TLX1, TMEM121, TMEM248, TMEM43, TOE1, TOMM34, TRAF2, TRAF6, TRGV5, TRIM52, TRPA1, TRPM3, TTLL5, TULP1, UBA6, UBE2A,
UBE2N, UBE2V2, ULK4, URGCP, USP33, UTF1, VDAC2, VRK3, VWA7, WIPI2, WNT16, WRAP73, XPNPEP1, YME1L1, YWHAB, ZKSCAN7, ZNF212, ZNF22, ZNF3, ZNF384, ZNF385D, ZNF473, ZNF783, ZNF821, ZSWIM1
